Organism: Homo sapiens
Source: Enrichr library RummaGEO DrugPerturbations 2025
Set type: genes differentially expressed after treatment with a drug or compound
Resource: https://rummageo.com/

Up-regulated or higher (921):
A2ML1, ABHD17B, ABLIM1, ABLIM3, ABTB2, ACKR4, ACOX1, ACOX2, ACP3, ACSM2A, ADAM12, ADAMTSL5, ADCY9, ADGRF1, ADGRL2, ADIPOR1, ADRA2A, AFDN, AFTPH, AHR, AIF1L, ALG2, ALOX12, AMIGO2, AMOTL1,
AMOTL2, ANKRD22, ANKUB1, ANO8, ANXA1, ANXA11, ANXA9, ARF6, ARFGEF2, ARHGAP27, ARHGAP40, ARHGDIB, ARHGEF10L, ARHGEF11, ARHGEF18, ARHGEF5, ARID4A, ARID5B, ARL14, ARRDC3, ARSG, ATG13, ATL3, ATOSA, ATP10B,
ATP11B, ATP13A4, ATP1B1, ATP2A2, AVPI1, AZIN1, B3GNT3, B4GALNT2, B4GALT1, BAG1, BAIAP2, BARX2, BCAS1, BCL2L2, BCL3, BCOR, BCR, BDKRB2, BEX4, BICDL2, BIRC3, BLNK, BMAL2, BRD1, BRIP1,
BTN3A3, C15orf62, C19orf33, C1orf116, C1QTNF1, C3, C6orf120, C6orf132, CA13, CA6, CADPS, CAMK2N1, CAMSAP1, CASZ1, CBX4, CCAR1, CCDC120, CCDC186, CCDC47, CCDC69, CCL17, CCL2, CCN2, CD177, CD24,
CDC42EP1, CDH2, CDK13, CDKL5, CDKN1B, CDKN2AIP, CDYL, CEACAM1, CEACAM5, CEACAM7, CEP76, CERK, CERS3, CES1, CFLAR, CFTR, CGNL1, CHAC1, CHEK2, CHIC2, CHL1, CHMP1B, CHMP4B, CHMP4C, CHRNB1,
CITED2, CLCA4, CLDN1, CLDN4, CLDN7, CLDND1, CLN8, CLOCK, CLTA, CMPK1, CNKSR3, COL10A1, COPS9, CORO1B, COXFA4L3, CP, CPA4, CPEB3, CPEB4, CPPED1, CPTP, CPVL, CPXM2, CRBN, CREBBP,
CREBRF, CRISP3, CRNKL1, CRY2, CRYBG1, CRYBG2, CRYBG3, CSF1, CSRNP1, CSTB, CTDSP1, CTIF, CTSB, CWH43, CXCL1, CXCL16, CXCL8, CYP2C18, CYP2C9, CYP2J2, CYSRT1, CYTH1, CYTH2, DAAM1, DAND5,
DAPP1, DCAF12, DDI2, DDX6, DEDD2, DENND2C, DHRS9, DIAPH1, DIDO1, DIO2, DKK1, DNAJB11, DNAJB6, DNAJB9, DNAJC3, DNAJC5, DOCK9, DPYD, DSG3, DTX2, DUOX2, DUOXA2, DUSP3, DUSP4, EEF1A1,
EFCAB14, EHD1, EHF, EIF1, EIF2AK3, EIF2S3, EIF3E, EIF3M, EIF4B, EIF4EBP2, EIF4G1, EIF4G2, ELF3, ELOVL4, EMID1, EMP1, ENC1, ENDOU, ENTPD5, ENTREP1, EPC2, EPG5, EPHA1, EPHA2, EPHB3,
EPHX3, EPS8L2, ERBB3, ERC2, EREG, ERMN, ERN1, ERO1A, ERRFI1, ERV3-1, ESPL1, ESRP2, ESYT2, ETNK1, ETNPPL, ETV3, EVPL, EYA4, F11R, F2RL1, F3, FAM13B, FAM3B, FAM3D, FBRS,
FBXL20, FBXO34, FBXW10B, FCHO2, FER1L6, FETUB, FGF11, FGF13, FHDC1, FICD, FILIP1L, FLG2, FLII, FMO4, FNDC1, FOXO3, FOXO4, FOXQ1, FRMD4B, FST, FSTL1, FTH1, FUT3, FUT6, FZR1,
GABRA3, GADD45B, GALNT1, GALNT12, GAREM1, GARRE1, GAS7, GASK1A, GATAD1, GBP6, GDF7, GDPD3, GFOD2, GFPT2, GGT6, GID4, GID8, GIGYF1, GIPC1, GJA9, GLIPR1, GLMN, GLUL, GMDS, GNAT2,
GNG4, GOLGA2, GOLGA3, GOLGA7, GOSR2, GPAT3, GPBP1L1, GPC4, GPR87, GPRC5A, GPS2, GRB7, GRHL1, GRHL3, GSE1, GYS2, H1-2, H2AC6, H2BC12, H2BC12L, H2BC21, H2BC4, H2BC5, H3-3B, H4C15,
HBEGF, HBP1, HCAR2, HDAC1, HEBP2, HECTD1, HECW2, HERC6, HERPUD1, HERPUD2, HGSNAT, HIPK1, HMGA1, HNRNPA1, HOOK2, HOOK3, HPGD, HRNR, HS3ST1, HSBP1L1, HSD11B1, HSDL2, HSPA5, HSPA8, HSPB8,
HYOU1, ICMT, ICOSLG, ID4, IER3, IFT70A, IGF2BP3, IGFBP3, IGFBP7, IGLON5, IKZF2, IL11, IL13RA2, IL18, IL23A, IL36A, IL36G, IL6, INPP5K, IQANK1, IRS2, ITGB3, ITPKC, ITPRIPL2, ITSN2,
JMY, KALRN, KAT2B, KBTBD11, KCNC3, KCNK1, KCNK6, KCNS1, KCTD11, KCTD20, KCTD21, KDM3A, KDM3B, KDM5A, KDM7A, KIAA0232, KIF1C, KIF21A, KIFC3, KLF5, KLHDC8A, KLHL2, KLHL21, KMT5A, KPNA4,
KREMEN1, KRT1, KRT10, KRT13, KRT4, KRT40, KRT78, KRT80, L3MBTL4, LATS2, LAYN, LCMT1, LENG9, LIPH, LMO7, LMTK2, LNX1, LONP1, LORICRIN, LPIN2, LRAT, LRATD1, LRATD2, LRP10, LRRC4C,
LRRFIP1, LRRFIP2, LRRK1, LRRN1, LTBR, LYPD2, LZTFL1, MAB21L4, MACC1, MACO1, MAFF, MAL2, MALL, MANSC1, MAP3K13, MAP3K9, MAPK7, MAPRE2, MARK2, MAVS, MAX, MCFD2, MCL1, MDFIC, MED13,
MESD, METRNL, MFAP3, MFSD6, MGAT5, MGLL, MIEF2, MIER3, MIGA2, MMGT1, MMP10, MMP12, MMP3, MNT, MOSMO, MPP2, MPP3, MPP7, MPRIP, MPZL2, MROH6, MTURN, MUC1, MUC15, MUC20,
MUC21, MUC5B, MXD1, MXRA7, MYEOV, MYO18A, MYO5B, MYO6, MYT1, MYZAP, N4BP1, N4BP2, N4BP3, NATD1, NCCRP1, NCOA1, NCOA2, NDP, NECTIN2, NEDD4L, NEMF, NFE2L2, NFE2L3, NFKBIZ, NHSL1,
NIBAN2, NIPAL1, NIPAL3, NOP53, NPEPPS, NRBP1, NT5C2, NTM, OCLN, OSBP2, OSBPL2, OSER1, OSGIN1, OTOP2, OTUD5, OVOL1, OXSR1, P4HB, PABPC1, PANK1, PAQR8, PARD6B, PATJ, PAX9, PBRM1,
PCDH1, PCDH12, PCSK5, PCSK6, PDLIM2, PDLIM5, PDZD2, PDZRN3, PEA15, PER2, PER3, PGCKA1, PGM2, PHACTR2, PHLDA1, PHYHIPL, PI15, PIGU, PITX1, PITX2, PLAT, PLAUR, PLBD1, PLCD3, PLEKHA5,
PLEKHA6, PLEKHF1, PLEKHG1, PLPP6, PNPLA2, POF1B, POTEH, POU5F2, PPL, PPM1B, PPM1D, PPP1R15A, PPP1R15B, PPP1R3B, PPP1R3C, PPP1R3D, PPT2, PRDM1, PRDX5, PRIMA1, PRKAB1, PRKCH, PRLR, PRMT2IP, PRRG4,
PRRT4, PRSS27, PSCA, PSEN1, PTBP1, PTGER3, PTK6, PTPN14, PTPN21, PTPN3, PTPRCAP, PTTG1IP, PUSL1, PWWP2B, QKI, RAB11FIP1, RAB4A, RAB5B, RAB5IF, RAB9A, RAD9B, RAET1L, RAMAC, RANBP10, RANBP6,
RAP1GAP, RAPGEF2, RAPGEF3, RARG, RASA2, RASAL2, RASEF, RASGEF1B, RASGRP1, RBM3, RBM47, RBMXL1, RC3H1, RCAN2, RDH13, RESF1, RFK, RHBDL2, RHCG, RIN3, RIOK3, RLIG1, RMND5A, RNASE7, RNASEH2A,
RND3, RNF103-CHMP3, RNF169, RNF170, RNF185, RNF20, RNF222, RNF223, RNF24, RNF39, RORA, RORC, RPIA, RPL15, RPL23, RPL27A, RPL36AL, RPL4, RPL5, RPL7, RPL7A, RPN1, RPS13, RPS15A, RPS23,
RPS3A, RPS6KA2, RPTN, RTKN2, S100A12, S100A13, S100A14, S100A3, S100A8, S100A9, SAMD10, SAMD9L, SAR1B, SASH1, SBSN, SCEL, SCN11A, SCNN1A, SCO2, SDC4, SDCBP2, SDF2L1, SDR16C5, SEC11C, SEC31A,
SEC61A1, SECISBP2L, SEL1L, SELENOS, SEMA6A, SEMA7A, SERP1, SERPINB1, SERPINB11, SERPINB2, SERPINB9, SERPINE3, SF3B3, SFMBT1, SFRP4, SFT2D2, SGPP2, SH2D1B, SH3BGRL2, SH3BP1, SH3GL1, SH3GL3, SHB, SHROOM3, SLAIN2,
SLC10A7, SLC12A6, SLC13A4, SLC15A1, SLC16A6, SLC16A7, SLC1A3, SLC1A4, SLC24A3, SLC24A4, SLC26A9, SLC27A4, SLC33A1, SLC35C1, SLC35E1, SLC37A2, SLC43A3, SLC44A3, SLC49A4, SLC5A1, SLC6A14, SLC7A2, SLC9A4, SLC9A7, SLFN5,
SLIT2, SLITRK6, SLK, SMAGP, SMIM14, SMIM5, SMPD1, SNX18, SNX24, SNX33, SNX8, SOCS6, SORBS1, SORD, SORT1, SOX21, SOX7, SP2, SP6, SPAG1, SPAG17, SPECC1L, SPINK5, SPINK7, SPINT1,
SPNS2, SPRR2A, SPRR3, SPX, SRGAP1, SRPX2, SRSF1, ST6GALNAC1, STEAP4, STK10, STK24, STK39, STK40, STMP1, STRBP, STRN, STX5, STXBP5, STYXL1, SUCO, SULT1B1, SULT1E1, SULT2B1, SUPT4H1, SUPT6H,
SURF4, SUSD4, SUSD6, SYNE2, SYNRG, SYVN1, TAB3, TACSTD2, TAS1R3, TAX1BP1, TCTA, TEAD1, TEAD3, TET2, TEX101, TFPI2, TGFA, TGFB2, TGM7, TGOLN2, TIFA, TIGD2, TIMCC, TIRAP, TJP1,
TJP2, TLCD1, TLE3, TLE5, TLNRD1, TM7SF2, TMCO1, TMCO4, TMED2, TMEM115, TMEM121B, TMEM127, TMEM132B, TMEM165, TMEM18, TMEM254, TMEM40, TMEM50A, TMOD3, TMPRSS11A, TMPRSS11B, TMPRSS11D, TMPRSS11E, TMPRSS13, TMTC2,
TNFAIP3, TNIP1, TNPO1, TNRC6A, TNS1, TOM1, TP53INP2, TPRN, TPT1, TRA2A, TRAF4, TRIM16, TRIM25, TRIM8, TRIP10, TRIR, TRPS1, TSPAN6, TSTD1, TTC9, TUBD1, TUFT1, TUG1, TYRO3, UACA,
UBALD1, UBALD2, UBC, UBE2B, UBE2H, UBL3, UFC1, UGGT1, UNC13D, UPK1A, UPK2, UPK3B, USO1, USP46, USP6NL, USP9X, VAMP8, VASN, VDAC2, VGLL1, VPS37B, VRK3, VSIG10, VSIG10L, VSIG2,
VTI1B, VWF, WASF2, WDR45, WIPI1, WWC1, WWP2, XBP1, YBX3, YPEL3, YPEL5, ZACN, ZBED6, ZBTB43, ZBTB5, ZBTB7C, ZCCHC8, ZDHHC13, ZDHHC20, ZDHHC5, ZMYND15, ZNF134, ZNF185, ZNF24, ZNF256,
ZNF268, ZNF33B, ZNF35, ZNF394, ZNF395, ZNF398, ZNF407, ZNF416, ZNF431, ZNF471, ZNF583, ZNF664, ZNF676, ZNF716, ZNF750, ZNF776, ZNF823, ZNF844, ZNF92, ZSWIM4, ZXDB

Down-regulated or lower (1319):
SLIRP, LRSAM1, EPHX1, SLC7A6OS, INPP5B, IDH1, CD276, FN3KRP, HBA1, MRPL9, CDK10, PIP4K2B, RCC1L, SELENOW, FIG4, SAE1, ALOX15B, WDR62, FGFBP1, STOML2, ERAP2, UQCRC1, GSTZ1, PTCD3, SFRP1,
CORIN, BMP4, PHF21A, RACGAP1, GLRX, ANO9, PTGR1, NQO2, KLHL8, PTPN22, ESYT1, PSMD11, EFHC2, ANAPC7, ECI2, UQCRC2, LMBR1, PRKACB, BTN3A3, CGB7, RAP1GAP2, GNB5, EHHADH, POLG2, LSP1,
RNASEH2A, AK1, CD1D, STPG3, DENND4A, RNF128, RBM6, KLHL3, GINS1, SRXN1, MAST2, TMEM8B, HDGF, FBXW2, POLH, PML, PABPC1L, UBE2T, PLTP, FBXO17, SLC29A4, TTPAL, INSIG1, KLRG2, MCAM,
GPR68, HMGCS1, FLOT2, ZNRF3, AHI1, LIMA1, COL16A1, SYNGAP1, RASIP1, FUT8, MAP4, TBC1D1, MICALL2, CCL5, CFAP126, HDDC2, KANK3, GAA, IGFBP6, OSGEPL1, TIPE1, PLK1, SHF, WHRN, KLF9,
CHST3, MARK3, IRF2BPL, CCDC25, PPP1R9B, IVNS1ABP, GEMIN6, SLC50A1, PHB1, SLC16A14, PRDM8, OCIAD2, PTMS, KAT2A, ERCC2, MEN1, EIF3I, INPP4A, METTL17, CEMIP, ESD, ATP12A, DHCR24, XPC, RASGEF1A,
CLSTN1, PCYOX1L, TMEM25, QPRT, GNPAT, LLGL1, AREL1, RHOU, SLC25A35, TNFRSF10B, SLC45A3, HACD3, PHGDH, APMAP, NAA80, TNNI3, PRKRA, GOLGA8B, NAGLU, ATP6V0E2, RGS19, OPLAH, PKIG, TKT, PSD4,
SRRM1, CCDC134, SCARA3, FCGRT, NDUFAF7, FAM110C, CAMTA2, DCAF13, CRLF1, HSPB7, SLC46A1, ACSL1, NFE2L1, APEH, GSDME, KRT16, GGH, DHPS, DDB2, TUBB2B, CPNE1, CEP85, CEP126, PCSK4, NUP205,
METTL5, SRGAP2B, MAGED4, ADGRG1, CBFA2T2, ISOC1, KLK1, P2RX4, TMT1A, SEL1L3, CHAF1B, IGSF8, VANGL2, ANG, PPT1, EARS2, CCDC86, KCNAB2, PYGB, TATDN3, ATP8B3, PSMB2, MOB3C, PRICKLE2, ZNF641,
CDHR1, PKP1, ADCY7, DMAP1, MAGED1, CREB3L4, COQ3, TUBB, MGME1, ECH1, CBX5, ZNF621, AKR1B15, MMP28, SNRPN, BHLHE40, TFAP2A, FBXO41, APP, PKM, VIPR1, SHPK, GSN, COL7A1, ROBO3,
DISC1, MELK, TNPO2, PPIA, GMPR2, PRODH, TTC5, GNAO1, MCUB, CC2D1A, HACD4, CORO1C, GALT, PRSS23, HSPA12A, SLC4A7, BCL11B, COX6B2, IPO9, SLITRK5, IAH1, PARP3, ASCC1, RINL, NSMAF,
EPAS1, PIGL, INTS13, REPS1, PRMT3, PRNP, GPNMB, ACOT7, VPS16, SYCE1L, MICA, KLHL13, TNNT1, PRDX1, GABBR1, DEFB1, BNC1, TGFBI, PAPSS1, FN3K, CREG2, ACO1, NLGN2, PSMA5, HMGXB3,
LPA, BABAM1, SOAT2, FBXO2, RHOB, DCAF4, EMC9, SOX12, EXOC7, MTHFD2L, AXIN2, GNL1, FLOT1, BZW2, MYO1H, TAB1, PCTP, SMPDL3B, AP1M1, KCP, LY6D, LPCAT3, POMGNT1, NUP107, B3GAT3,
CPE, DDX39B, MVD, NCEH1, ADGRA3, FBXO36, DDIT4, PARP8, CIART, DVL2, NEDD1, SYNPO, LRIG1, SLC35B2, AARS2, ZUP1, CLYBL, ZSCAN4, PRAF2, HAPLN3, XYLT2, BBS4, SEC22C, SLC37A4, FOXRED2,
MATCAP2, ARRDC4, PLXNB3, RFX5, MKS1, TMEM231, OSBPL6, HSPA2, SLC67A1, HES7, KIF3C, ICA1, ADGRL1, NUP93, ANAPC1, RTN2, TM9SF4, UBAC1, ACTR1B, LGALS9C, TCIRG1, ANXA7, GUCY2D, CIMAP1C, HEATR6,
MYO15B, PPA2, NHLH2, SHC1, CBX1, LY6E, ELMO3, WDR46, PIP4P2, CYB5A, USP28, SEPTIN5, TEAD2, ADSS1, SALL2, CLPB, NEIL2, IL11RA, NAV1, SYNE4, CCDC88A, APOBEC3C, COA1, ACBD6, GNB1,
SEZ6L2, ADAT1, NME4, RTKN, POLD1, GCSAM, RFTN1, GSTM2, MANBA, FAH, EML6, KLHL5, NR1D1, CYYR1, TMEM161A, KANSL3, MRPL13, FSCN1, KIF22, ARHGAP8, GHR, SARNP, HPS3, TUBG2, SDHA,
ALDH2, BTN2A2, ACLY, SERPINE2, SH2B3, CCNH, WDR12, SMIM44, SLC43A2, MKRN2OS, TSC22D3, TANGO6, PYDC1, POPDC3, MGST1, RNF8, ATP1A4, RTN4RL1, G0S2, DEFB4B, IP6K2, RASA4B, HPCAL1, KIF26A, GADD45G,
FADS2, CTSL, ANKRD65, TTYH3, HTATIP2, SH2D2A, PLA2G4F, LRRC61, MAGED2, NARS2, RHOBTB2, DEF6, POLD2, PIK3R1, PFKM, TSPAN9, GPRIN1, FERMT1, NCKAP5L, SLC16A5, ABRACL, SERPINA3, AFAP1L2, GPR161, PNPO,
PGM1, AP3S2, COPS6, ACAA2, SNRPF, UPK3BL2, IGFBP4, TIMELESS, RHOBTB3, TGFBR2, LAMP1, CERCAM, FOXM1, CRYAB, AHCYL2, NIPSNAP1, RAB34, HMBS, COMMD4, ITM2C, IMMT, SLC25A37, ZNF692, CRABP2, MAP3K12,
TNFSF12, SDHB, BLVRA, LYPD6B, TMEM143, HTRA1, NBEAL2, PXDN, EFS, COX6C, IRS1, TBCB, ZNF865, HSP90AB1, NDUFB4, ACSM3, ARRB2, TNFSF9, BTN3A2, SLC26A6, EIF2AK1, SLC13A5, SLC36A1, PLCE1, ZFP64,
CXorf38, COMMD1, AIFM1, IL17RD, XPO7, IGFBP5, LDHB, KIAA1191, MYL6B, EXD2, LRRC4, AMZ2, MSN, CROCC, ARL4C, SPG21, SFXN3, ACCS, CNDP2, NUDT5, TTYH2, KLHL29, TRIM47, KLK6, MPV17,
RCCD1, JHY, PSRC1, MSANTD3, THRA, PRSS21, DIXDC1, NEFM, BLVRB, TNFRSF21, LDLR, FTO, MNAT1, SKIC2, ANAPC5, ENGASE, MBOAT7, AKR1C3, PCDHGC5, DNMT1, LNX1, STRIP2, SOD1, UCN, KANSL1,
IGFL3, C12orf75, APOC4, MINDY4, PIK3R3, ARHGEF39, TMC7, MRC2, H2AZ1, BEST2, CDK1, EEF2K, CXCL14, PKN1, UPK3BL1, NOAZFP, LAMC2, HAGHL, PRPS1L1, SDCBP, ENAH, BSCL2, USP5, DNAAF3, EGFL7,
NDUFS4, NBPF15, NNMT, MAPRE3, ISYNA1, PCNX2, CLDN5, ECHDC3, B4GALNT4, FANCI, ANKRD18B, RPL22L1, SMIM3, MYO3B, NANOS1, FAN1, HIBADH, ROBO1, MLF2, PDCD7, BUD23, ABI2, SCARB1, CNTROB, MT1X,
UNG, HNRNPC, CACNB3, EPHB2, CPA6, PCDH7, PLIN4, CBR1, NQO1, NLRP4, NDUFB8, LPCAT1, CENPH, SERPINE1, CASP8, CCT4, NEK9, ASGR2, CORO6, ARPC1B, KPNA6, AKR1B10, PLD3, TMEM9, SNRPA1,
PPARG, NTPCR, PNPLA3, THNSL2, KIAA0319L, AMY2B, CCNB1, AURKA, EML2, CYP27B1, DGKA, LTBP3, PTPRM, DNAJC14, CASP6, APLP1, EPSTI1, EIF3B, PIP5KL1, GHITM, TRIM37, RNF168, ACAD11, TUBA4A, L3MBTL3,
RRAGD, CLIP4, TUBGCP3, WSB1, ITPKB, AP1G2, CARD11, PCLAF, PCSK9, ATP6V1H, FPGT-TNNI3K, ERCC3, HCFC1R1, RNPEP, ZNF618, CLSTN3, MAN2C1, KDM1A, HSD17B14, PCMT1, TYSND1, TSPAN3, PTCHD4, MTHFD1, CNTNAP3,
FAM171B, COLGALT1, PINLYP, PECR, SNED1, SLC6A6, PITRM1, PCOLCE2, B4GAT1, COL17A1, ISLR, TP53I11, BCL9, PLEKHA4, LMF1, MFSD2A, NASP, VARS1, FGD1, WARS1, PTTG1, PLEK2, SMIM10L2B, CHST11, STXBP1,
ANXA4, TTC23, LRP8, CFAP263, RBP1, LMNB2, TRIM14, PRKAB2, LAP3, EGF, COL18A1, SELENON, SCRN1, PCED1A, FAHD2B, AKR1B1, NR2F1, FAM193B, COASY, CD164L2, HEMK1, ATP5F1A, PTPN6, COX6B1, INTS8,
SPEG, RBP7, PHTF1, RAB29, CHST2, DONSON, ACOT13, PKP4, PNMA8A, CD40, ACSF2, ZFYVE28, NGRN, GALK1, IARS2, ST6GALNAC4, MRPL16, TSR1, ACBD4, HSD11B2, MAP1B, MTR, LAMB3, ADCY8, VAC14,
UNC5CL, IMPDH1, DCST1, ANKIB1, PTPN1, DHCR7, TOM1L1, CLU, CAPRIN2, DLST, MUSK, SRGAP2C, ASF1B, ITGA6, TENT5B, RGS3, HYLS1, NDUFS2, CCNB2, ASMTL, ZP3, DGUOK, PALM, CFAP36, CXCR1,
KANK4, THOC3, PARP12, ARHGEF9, LRRC23, EFNB1, SOAT1, STARD7, GNS, ADHFE1, FKBP9, CCDC88B, TTF2, TK1, TSPAN7, CALB1, ADAMTSL4, HTR7, MMP17, APOBEC3F, MORC4, RNASE4, IFT57, PNISR, SLC29A1,
MSH5, FAHD2A, AHCYL1, CREBZF, ACACB, HNRNPDL, PIM2, APOL2, CDH24, CKMT1A, SPAG4, PIK3AP1, TAF6, SPACA9, CARD19, CCR3, STK4, RRM2B, SLC7A8, FLYWCH1, ATP6V0D2, MCM6, NLRP1, TMSB4X, S1PR5,
PDXK, UAP1L1, GRAMD2A, SH3D19, KLHL12, NLGN4Y, ADGRB2, BCL6, MRPL40, NDUFV2, S100A6, LYNX1, SERPINB5, METTL16, ABHD15, ARSI, PSMA1, GPR162, PROCR, ARMCX2, GSDMC, MRPL24, SPIDR, OPRL1, ANKRD13B,
ESPN, MPZL1, PNKD, NUPR1, TEKTIP1, PHYH, PANX2, CDK20, PLEKHG4, TXNRD3, TNS4, CCDC8, PSMG4, FHOD1, MED14, ABHD10, NAP1L4, CUEDC2, ZNF18, ATPAF1, MAP6D1, KAZALD1, ZDHHC1, AMPH, NDUFAB1,
JADE2, CCNB1IP1, GDPD2, PLEKHH2, TRAP1, ARTN, ITGB6, SLC25A27, GLOD4, SLC37A3, NDRG4, POM121C, TKFC, TTLL3, CCDC74A, ZNF335, FTL, D2HGDH, C11orf87, MAP3K20, NXPE1, AKR1C1, TNFRSF14, FXYD3, CDC123,
PCDHGC3, INPP5D, NRSN2, SFTPA2, SLC5A10, MLLT11, KLK5, CYB5R5, FITM2, SHKBP1, PLEKHG5, PAAF1, PRC1, SHCBP1, ZCCHC17, LRP12, NOM1, CYP2R1, AKT3, CD72, ERI3, FBXO21, CYSTM1, KLF10, RHPN1,
ATF7, AKIP1, IDH2, ATP1B3, ELL3, LXN, ACADS, COXFA4, PHKA1, PRXL2A, PPME1, ATP8B2, FAM13C, SKA1, NFATC4, FAM131C, VWA5B2, SCD, TSPYL2, ZBTB7B, TBC1D5, AASDH, ACSS2, LGALS7B, DCAF6,
ERLN, IFI30, GALNT14, RHOBTB1, NLN, HIP1, ZCCHC24, MECR, BCORL1, FAM168A, PRKD2, NCAPG2, RADX, SEMA4G, BBS2, P3H2, MVP, ACP6, CRELD1, TCEAL6, PALD1, PRRC2A, LURAP1, CDCA2, CFH,
ARMC9, BDH2, RAC2, SLC25A51, ALPK1, UBQLN2, CPNE8, IGFL2, RRM1, TCEAL4, TMEM106C, XRCC6, WDFY2, TPX2, SOCS1, SLC29A2, PLBD2, PLCG1, UCP2, ABCB6, FBXO7, RARA, HSPB1, ZFP69, SMTN,
PEX7, FOS, CLTCL1, GPX2, AVEN, TK2, ANGEL1, MACROD1, XPR1, NDUFS3, POLR1A, SCN4B, PTGFRN, FNIP2, SLC39A6, TMEM92, EIF2AK4, COQ8B, SREBF1, WDR91, BCAT2, MARCHF9, PDLIM4, TMEM268, N4BP2L1,
SRGAP2, CTPS1, NCAPG, GIPR, SLC25A1, SPRED3, RWDD2B, OSGIN2, RPA3, SIPA1L2, IMPA2, DYSF, FUOM, SLCO2B1, RIMS3, TNFRSF10A, ZNF827, MESP2, PA2G4, MFGE8, RPS6KA1, FDFT1, AK7, ENDOG, CHKB,
TP53AIP1, STX10, OAZ2, PHYKPL, MYOM3, TAC4, HLA-A, PIR, ACTL6A, TSC22D1, TUBG1, ZMYM3, PXDNL, ARHGEF7, AHDC1, GNPDA1, PCCB, RCAN1, TTC38, GCLM, RASA4, ENTREP3, PIAS3, MSRB1, RORA,
PTPRS, SLPI, BTG2, PDHX, USP22, ILRUN, HPS4, INSYN1, SSH2, AKR1C2, TRERF1, ATP5IF1, SF3B2, PLAU, DEFB4A, TINF2, UNC13D, CHD1L, VWA3B, PAPLN, POP5, CENPP, HROB, FCHSD2, FASN,
RNF125, RRP1B, GSTM4, ETFB, TMEM70, C1orf216, CAPN12, PDE4DIP, COPG2, PFN2, TRAPPC1, ZNF300, FBLN2, POLA2, SCPEP1, CYP2S1, ZFP36L2, RHBDD2, NFATC2IP, WNT2B, UBE2L6, UBL4A, PYCARD, GMPS, HFE,
SCRN2, TRAFD1, PCDHB11, APOL4, TBX6, STX16, SIGMAR1, DPYSL3, PARP2, SLC4A3, NOL4L, ATIC, GLIPR1L1, CACNA1G, EXTL3, SLC25A10, ACTN1, SNUPN, NUF2, MIX23, NHLRC3, TAGLN2, IFI27L1, KREMEN2, IL31RA,
CYRIB, MAN2B1, IFI27L2, NUP85, DNHD1, CDPF1, CHCHD10, DOCK11, TCAF1, OLFM2, HEXA, CD44, MDK, RITA1, METTL8, FLRT3, TMEM38B, NCAPD2, CCDC88C, PSMD5, PRB2, SCGB1D1, ADA, CSRP2, PAQR6,
NUP43, MIPEP, KCNMB4, C14orf93, PPP5C, IGFL1, KRT14, FABP5, NPC2, NCF2, FBLIM1, ALDH7A1, ELAC2, SCARF1, ZNF232, LAPTM4B, SEMA4B, MEIS2, GLMP, MPC2, UBXN2B, BIN1, DDHD2, EFCAB7, SPATS2,
POMT2, CUL9, FKBP5, TARS2, SLC35F2, ZNF467, SCMH1, JUN, MTMR11, KRT5, MOV10, NDRG3, QDPR, DRC11, ZKSCAN2, ZNF558, DIRAS1, AKNA, C2CD4A, PARVB, ITPR3, CDK5RAP3, CRIP2, SLC6A17, CNTN1,
RTN3, PM20D1, GPR15LG, AGBL5, ZNF821, SELENBP1, ID3, RAD18, S1PR1, APOE, EMP3, L1TD1, GLIS1, ACY1, LIMCH1, VPS33B, TPGS2, HDHD3, ITGA5, HAUS1, ZC3HC1, IGSF9B, TUBA1B, NUP37, GLI3,
ORC3, CTNNB1, WDR41, ZFP90, GSTM3, ZNF385A, BTG3, C1RL, TRIM3, GLB1, FOLR3, KIF7, P4HA2, SACK1F, FOXL1, CMTR1, TTC8, NPSR1, ANTXR2, RBM38, SMARCA1, TACC3, UNC45A, PRPF40B, CKMT1B,
ACD, VPS11, COL4A6, DDHD1, CSRNP3, DPAGT1, KLHDC8B, TRIB2, CUTC, MAP3K21, KDM5D, FMNL3, LMTK3, GPR155, ARAP3, BTN3A1, TTBK2, DCPS, DHRS7, AACS, SLC2A11, HS1BP3, LAS1L, RUVBL1, SCFD2,
TRIM22, COL4A5, SEMA4F, XRRA1, MLF1, SESN3, SACK1G, TAPBP, CELF1, PPIE, GALNT6, FKBP1B, EXOSC2, PXMP4, PPP1R14C, GKN1, PARP1, COX15, MICB

Gene set: GSE213650 3 V 2 EVEROLIMUS HUMAN
Study: GSE213650
